Organism: Homo sapiens
Source: Enrichr library HDSigDB Human 2021
Set type: gene signatures collected for Huntington's disease research
Resource: https://www.hdinhd.org/

Genes (11):
- ASPA (aspartoacylase)
- CA2 (carbonic anhydrase 2)
- CHI3L1 (chitinase 3 like 1)
- ERBIN (erbb2 interacting protein)
- GLUL (glutamate-ammonia ligase)
- IL33 (interleukin 33)
- KCNK13 (potassium two pore domain channel subfamily K member 13)
- QDPR (quinoid dihydropteridine reductase)
- SERPINB1 (serpin family B member 1)
- SLC1A2 (solute carrier family 1 member 2)
- TSPAN2 (tetraspanin 2)

Set: Down-regulated Genes In Brain Stem From The 75 Wk MJD84.2 Mice GSE107958
Study: GSE107958
